# LJP005 MCF7 3H-NVP-AUY922-0.12

Organism: Homo sapiens
Source: Enrichr library LINCS L1000 Chem Pert
Set type: genes differentially expressed after treatment with a drug or compound
Resource: https://clue.io/

Up-regulated or higher (30):
DNAJB1, AQP1, DDIT4, JUN, H2BC8, PAN2, COL11A1, MBOAT7, BMP7, HSPH1, GREM1, DRAM1, BIRC2, JMJD6, CBR3, P4HA2, MFAP5, CACYBP, HSPA6, HSPA1A, TSPAN8, COL10A1, UBE2L6, BAG3, HLA-DQA1,
CEACAM6, ACLY, CHN1, HOXC6, FBP1

Down-regulated or lower (59):
- ADRB2 (adrenoceptor beta 2)
- AKR1B10 (aldo-keto reductase family 1 member B10)
- ANGPTL2 (angiopoietin like 2)
- ARHGAP29 (Rho GTPase activating protein 29)
- ATXN1 (ataxin 1)
- BASP1 (brain abundant membrane attached signal protein 1)
- BCHE (butyrylcholinesterase)
- C3 (complement C3)
- CA1 (carbonic anhydrase 1)
- CAMK2N1 (calcium/calmodulin dependent protein kinase II inhibitor 1)
- CCND2 (cyclin D2)
- CD36 (CD36 molecule (CD36 blood group))
- CES1 (carboxylesterase 1)
- CFB (complement factor B)
- CKAP4 (cytoskeleton associated protein 4)
- CKB (creatine kinase B)
- COL4A5 (collagen type IV alpha 5 chain)
- CSTA (cystatin A)
- CX3CR1 (C-X3-C motif chemokine receptor 1)
- CXADR (CXADR cell adhesion molecule)
- CXCL8 (C-X-C motif chemokine ligand 8)
- DLD (dihydrolipoamide dehydrogenase)
- F3 (coagulation factor III, tissue factor)
- FABP5 (fatty acid binding protein 5)
- FCGBP (Fc gamma binding protein)
- G0S2 (G0/G1 switch 2)
- GJA1 (gap junction protein alpha 1)
- GNAI1 (G protein subunit alpha i1)
- GPX3 (glutathione peroxidase 3)
- GSTM3 (glutathione S-transferase mu 3)
- HP (haptoglobin)
- ID1 (inhibitor of DNA binding 1)
- IL1RN (interleukin 1 receptor antagonist)
- ITGAM (integrin subunit alpha M)
- KDM3A (lysine demethylase 3A)
- KRT14 (keratin 14)
- LCN2 (lipocalin 2)
- LIMA1 (LIM domain and actin binding 1)
- NAMPT (nicotinamide phosphoribosyltransferase)
- PEG10 (paternally expressed 10)
- PRDX2 (peroxiredoxin 2)
- PRPF4 (pre-mRNA splicing tri-snRNP complex factor PRPF4)
- PTGS1 (prostaglandin-endoperoxide synthase 1)
- PTN (pleiotrophin)
- PTPRK (protein tyrosine phosphatase receptor type K)
- RAD23B (RAD23 nucleotide excision repair protein B)
- RBP4 (retinol binding protein 4)
- RIN2 (Ras and Rab interactor 2)
- RNF167 (ring finger protein 167)
- S100A9 (S100 calcium binding protein A9)
- SERPINB2 (serpin family B member 2)
- SLC25A13 (solute carrier family 25 member 13)
- SLPI (secretory leukocyte peptidase inhibitor)
- SUCLA2 (succinate-CoA ligase ADP-forming subunit beta)
- TFPI2 (tissue factor pathway inhibitor 2)
- TKTL1 (transketolase like 1)
- VCAN (versican)
- VTCN1 (V-set domain containing T cell activation inhibitor 1)
- ZNF43 (zinc finger protein 43)
